Organism: Mus musculus
Source: Enrichr library Disease Perturbations from GEO
Set type: genes differentially expressed in disease samples or models against controls
Resource: http://www.ncbi.nlm.nih.gov/geo/

Up-regulated or higher (307):
2510022D24Rik, 6230424C14Rik, Aars1, Acta2, Actb, Actg1, Adam19, Adcy7, Adh1, Anxa1, Anxa2, Anxa6, Aoc1, Ap2s1, Apoe, Arf3, Arpc1b, Arpc2, Atp6ap2, Atp6v0b, B2m, Bcl2a1d, Bgn, Bst2, Bud31,
C1qa, C1qb, C1qc, C1qtnf5, C1ra, C3, Calm2, Capns1, Capzb, Ccdc80, Ccl19, Ccl5, Ccn2, Cd14, Cd24a, Cd63, Cd74, Cd99, Cdc37, Chmp2a, Cldn7, Clu, Col18a1, Col3a1, Col4a1,
Col6a1, Col6a2, Cpe, Crip1, Crlf2, Cst3, Ctdsp2, Ctsd, Ctss, Cx3cl1, Cyba, Cygb, Cyp1b1, D4Ertd264e, Dab2ip, Dbi, Dcn, Dkk3, Dpysl3, Dynll1, Dynlt1b, Ecm1, Eef1d, Efemp2, Eif3f,
Elob, Fabp4, Fbln5, Fbn1, Fdps, Flii, Fn1, Ftl1, Gm20186, Gns, Gpx1, Grn, Gsn, Gstm1, Gstp2, Guca2b, H2-Aa, H2-Ab1, H2-D1, H2-Eb1, H3f3b, Havcr1, Hmgn2, Hnrnpa3, Hnrnpab,
Hsp90ab1, Hsp90b1, Hspa1b, Hspa5, Hspb1, Icam1, Ier3, Ifi27, Ifitm1, Ifitm3, Igfbp2, Igfbp7, Ilk, Inppl1, Irf7, Jund, Kctd10, Kctd12, Klf2, Klhl9, Klk1b21, Klk1b5, Kng2, Krt20, Krt7,
Lad1, Lbh, Leprot, Lgals1, Lgals3bp, Litaf, Loxl1, Lrp1, Lrrc4c, Lsp1, Ltbp4, Ly6a, Ly6e, Maged2, Mal, Man2a1, Map1lc3a, Map7d1, Marcks, Mbnl2, Mdk, Mgp, Mki67, Mmp14, Morf4l2,
Mrps16, Mt1, Muc1, Myh11, Myh9, Myl12a, Myl6, Myl9, Nedd8, Nenf, Nfkbia, Nop53, Npc2, Nsa2, Nudt4, Nupr1, Oasl2, Or2n1c, Or6c216, Pabpc1, Pcdhga10, Pcolce, Pdgfra, Pdgfrb, Pfkp,
Pfn1, Pgam1, Piezo1, Plac8, Plpp1, Plscr1, Pltp, Pnpt1, Polr1d, Ppia, Ppp1ca, Prdx2, Prelid1, Prkar1a, Psmb1, Psmb8, Psmd1, Ptgds, Rab15, Rack1, Ran, Rarres2, Rasl11b, Ren1, Rere,
Rpl10a, Rpl12, Rpl13, Rpl18, Rpl18a, Rpl22, Rpl23, Rpl24, Rpl27a, Rpl30, Rpl31, Rpl32, Rpl35, Rpl36al, Rpl36a, Rpl37, Rpl39, Rpl4, Rpl6, Rps10, Rps11, Rps13, Rps14, Rps15, Rps16, Rps17,
Rps18, Rps19, Rps20, Rps21, Rps24, Rps26, Rps27, Rps27a, Rps29, Rps3a1, Rps4x, Rps5, Rps7, Rps9, Rras, Rufy1, S100a11, S100a13, S100a6, Scyl1, Sdcbp, Septin4, Serf2, Serinc2, Serpina1d,
Serpine2, Serping1, Sfr1, Sfrp1, Spp1, Sh3bgrl3, Slc25a24, Smtnl2, Sparc, Spcs2, Sprr1a, Sptlc2, Sqstm1, Srgn, Srp54a, Srrm2, Ssx2ip, Stab1, Tagln, Tceal9, Tcl1b2, Timp1, Tmed9, Tmem176a, Tmem176b,
Tmem213, Tmem252, Tmem52b, Tmsb4x, Tnc, Tomm7, Tpm4, Tpt1, Trim47, Trir, Trp53inp2, Tsc22d1, Tsc22d3, Tspan8, Ttr, Tuba1b, Tuba1c, Tubgcp3, Txn1, Txnip, Uba2, Ubd, Uqcc2, Vbp1, Vim,
Wdr1, Wdr77, Wfdc2, Ywhag, Ywhah, Ywhaq

Down-regulated or lower (293):
Fdx1, Ndufa1, Gstz1, Tmbim6, Slc22a19, Pccb, Hspa9, Acox2, Agl, Upb1, Selenbp1, Folr1, Tmem181c-ps, Tprkb, Chst1, Ascc1, Ugt2b38, Hadhb, Aadac, Slc7a13, Pcbd1, Smpdl3a, Retsat, Lrrc19, Enpp2,
Gm5424, Bkgd, Gpi1, Pipox, Aadat, Eno1, Acy1, Por, Pdzk1, Ugt3a1, Smim24, Pecr, Aldh7a1, Fxyd2, Ndufs6, Cyb5a, Etfa, Ggt1, Idh3g, Mrpl20, Acadsb, Acaa2, Gatm, Slc27a2, Abcg2,
Sms, Selenop, F13b, Slc7a9, Slc25a4, BC089597, Tcn2, Calml4, Acat1, Cmbl, Tmbim4, Khk, Tkfc, Mdh1, Slc16a4, Pvalb, Fh1, Atp5pd, Acsm1, Cisd1, Slc5a8, Fbp1, Slc22a1, Sardh, Fahd2a,
Mep1a, Miox, Ndufa6, Hebp1, Sod1, Bckdha, Mccc1, Acadvl, P3h2, Susd2, Cox8a, Kdg4, Glyctk, Hgd, Fcrl2, Bphl, Atp5f1d, Tmem174, Rnaset2a, 2610528J11Rik, Lrpap1, Qdpr, Cripto, Timp3, Thnsl2,
Cda, Amacr, Cubn, Acsm2, Abhd14b, Hibadh, Cox4i1, Mpv17l, BC026585, Cox7a2, Hsd17b10, Dlst, Arl6ip1, Atp5f1a, Slc25a5, Pyurf, S100g, Gpx3, Tspan3, Mep1b, Pth1r, Aldh6a1, Cyp2d26, Vxn, Prdx3,
Oxct1, Nat8f1, Chpt1, Decr1, Apom, Fuca1, Trim60, Adhfe1, Glud1, Sqor, Alpl, Slc67a1, Atp6v1g1, Cox5b, Serpina6, Slc34a1, Iah1, Cycs, Pcx, Itm2b, Ppa2, Ndufb5, Ndufb9, Ndufc2, Lamp2,
Bdh2, Fam151a, Ndufa12, Ndufa2, Idh3b, Tinag, Akr1a1, Acy3, AI317395, Rpl36, Mpc1, Tm2d2, Hbb-bt, Ndufa9, Slc1a1, Acot13, A830049F12Rik, Apoo, Etfb, Cgref1, Dcxr, Acad11, Phyh, Atp5pf, Aldob,
Tuba4a, Keg1, Zfp593os, Scn11a, Pgk1, Slc22a8, Slc37a4, Pkp4, Gm10431, Vdac1, Slc17a3, Inmt, Itga1, Akr1c21, Abat, Hao2, Fth1, Skp1, Pgpep1, Otud3, Cox7c, Gm5523, Sigirr, Atp5mk, Glyat,
Atp5mf, Pter, Ocm, Cltrn, Fabp3, Cyp4a14, Pah, Aco2, Aass, Slc22a13, C230062I16Rik, Ttc36, Rida, Yrdc, Ugt3a2, Ndufa8, Chchd10, Napsa, Eci1, Ech1, Mdh2, Lamtor5, Atp5po, Ambra1, Ndufb11,
Cat, Fmo1, Cyp4b1, Esd, Dab2, Tns1, Cox7b, Ndufv3, Atp5me, Nudt19, Eci3, Slc17a1, Defb10, Cldn10, Cox6a1, Pink1, Entpd4, Got2, Ndufv2, Haao, Slc22a6, Sdhc, Ppp1r1a, Prdx6, Hsd3b4,
Aldh8a1, Atp5mc3, Pck1, Ctdsp1, Dnajc12, Prdx5, Acot2, Sord, Aco1, Sult1d1, Mcrip2, Or52x1, Kap, Cyp2j11, Mrpl12, Cyp4a31, Slc22a7, Tbc1d20, Acadl, Gcdh, Ca12, Pmpcb, Spp2, Six3, H2bc7,
Acadm, Hagh, Wfdc15b, Hnf4a, Rnf181, Rtraf, Acaa1b, Atp5pb, Akr7a5, Egf, Spns2, Dpep1, Ndufv1, Sdha, Scp2, Zfp503, Kl, Cryl1

Gene set: nephronophthisis DOID-12712 mouse GSE6113 sample 942
Study: GSE6113
